BRD-A19500257_geldanamycin_VCAP_6.0_h_10.0_um
Homo sapiens, Harmonizome dataset LINCS L1000 CMAP Signatures of Differentially Expressed Genes for Small Molecules

Set type: small molecule perturbation
Association: gene-small molecule associations by differential expression of gene following small molecule perturbation
Measurement: gene expression by L1000 assay

Increased expression (485):
1060P11.3, A2M, AAK1, AARS1, ABAT, ABCC5, ABHD4, ACBD3, ACSL1, ACSL3, ADAM10, ADGRG6, AGR2, AGT, AHSA1, AKAP13, AKR1C1, AKR1C2, AKR1C3, ALB, ALCAM, ALDH1A1, ALDH2, AMIGO2, ANK3,
ANXA1, ANXA2, AP2B1, APOC1, AQP3, ARAP2, ARF4, ARHGEF2, ARMCX1, ARMCX3, ARPP19, ASNS, ASPN, ASXL2, ATF3, ATF4, ATP1B1, ATP2A2, ATP2C1, ATP6V1D, AUTS2, AZGP1, BAG3, BAMBI, BASP1,
BCAT1, BCHE, BEX1, BIK, BTG1, BTG2, C1QB, C3, CA2, CACYBP, CALR, CANX, CAPN2, CAPN6, CARS1, CAST, CBS, CCNG2, CCPG1, CD14, CD163, CD24, CD52, CD55, CDC42,
CDK2AP2, CDKN1A, CEACAM6, CEBPG, CGA, CHORDC1, CKS2, CLCN3, CLIC4, CLN5, COBL, COBLL1, COL11A1, COL2A1, COL5A1, COL5A2, COL6A2, COL6A3, CPD, CPS1, CREB3L2, CRELD2, CRIM1, CRYAB, CSRP1,
CSRP2, CST3, CSTA, CTH, CTSH, CTSK, CTSZ, CTTN, CXCL10, CXCL13, CXCL8, CXCL9, CYB5A, CYB5R2, CYBB, CYP1B1, DAB2, DAPK1, DCN, DDIT3, DDIT4, DDX17, DDX21, DLK1, DNAJA1,
DNAJB1, DNAJB2, DNAJB4, DNAJB6, DNAJB9, DNAJC1, DNAJC6, DPYD, DSP, DST, DUSP3, DUSP6, DYNLT3, EAPP, EDEM1, EFEMP1, EIF2AK3, EIF4EBP1, EIF5A, ELN, ENC1, ENPP1, EPAS1, EPRS1, ERLIN2,
FABP1, FBP1, FCGR1BP, FGG, FILIP1L, FKBP11, FN1, FNDC3B, FOLR1, FOSB, FTH1, FXR1, G6PD, GABARAPL1, GALNT1, GAREM1, GARS1, GATA6, GATM, GFPT1, GLUL, GNAS, GOLIM4, GOT1, GPR137B,
GPRC5A, GRB10, GSDME, GUSBP11, H2BC8, HDDC2, HDLBP, HERPUD1, HLA-DQA1, HMGCS1, HMOX1, HNRNPH1, HOOK2, HOXB2, HSP90AA1, HSP90AB1, HSP90B1, HSPA13, HSPA1A, HSPA2, HSPA4L, HSPA5, HSPA6, HSPA8, HSPB1,
HSPB8, HSPD1, HSPE1, HSPH1, HTATIP2, HYOU1, IARS1, IBTK, ID1, IER5, IFI27, IFRD1, IFT20, IGFBP3, IGFBP5, IGHD, IGHM, IGKC, IGKV1-5, IGKV3-20, IGKV4-1, IGL, IGLJ3, IGLL3P, IGLV2-23,
IGLV3-19, IL6ST, INHBA, INHBE, INSIG1, ISG20, ITGB1, ITPRID2, JCHAIN, JMJD6, JUP, KAT6B, KCTD12, KIF14, KIF5B, KLF9, KLHL9, KRT14, KRT17, KRT18, KRT19, KRT7, LAMP5, LAPTM4B, LDLR,
LDOC1, LEF1, LGALS1, LMO4, LOC100272216, LTBP2, LUM, LYZ, LZTFL1, MAFF, MAGEA3, MAGEA6, MAGED2, MAGT1, MAN2A1, MANF, MAOA, MAP7, MARCKS, MARS1, MBNL2, MBOAT7, MDFIC, ME1, MEIS1,
MFAP5, MGST3, MICAL1, MICAL2, MIR22HG, MKNK2, MLF1, MLLT11, MORF4L2, MRPL18, MS4A4A, MS4A6A, MSMO1, MSN, MT1F, MTHFD2, MTSS1, MYO1B, MYO6, MYRF, MZB1, N4BP2L2, NAXD, NEAT1, NEBL,
NEDD9, NEK7, NET1, NIBAN1, NNMT, NQO1, NRIP1, NTS, NUCB2, NUDT9, NUPR1, OAT, ODC1, OLFM4, OLR1, OSBPL8, P4HA1, P4HA2, PBX1, PCK2, PDE4DIP, PDIA3, PDIA4, PDIA6, PEG3,
PFKFB3, PFN2, PGM3, PHGDH, PIEZO2, PIR, PLA2G2A, PLAAT3, PLBD1, PLIN2, PLK2, PLOD2, PLPBP, PLS1, PLS3, PLTP, PMP22, PON2, PON3, POSTN, POU2AF1, PPIB, PPID, PPM1H, PPP1R15A,
PRAME, PRDX1, PRDX4, PRKCZ, PSAP, PSAT1, PSMD10, PSMD2, PTER, QDPR, QPRT, RAPGEF2, RBM6, RBP1, REG1A, RGCC, RGS10, RGS2, RGS4, RGS5, RHOB, RHOQ, RNF103, RPL27A, RPL38,
RPS11, S100A11, S100P, SAT1, SCD, SCG5, SCGB1D2, SCGB2A2, SDF2L1, SEC24D, SEC31A, SEC63, SEL1L, SEL1L3, SELENOW, SEPTIN11, SERINC1, SERP1, SERPINA3, SERPINA5, SERPINB1, SERPINB2, SERPINH1, SESN1, SFRP4,
SGK1, SH3YL1, SLAMF7, SLC12A2, SLC19A2, SLC1A4, SLC25A14, SLC27A2, SLC2A10, SLC2A3, SLC31A1, SLC35B1, SLC38A1, SLC39A6, SLC3A2, SLC4A4, SLC5A3, SLC7A1, SLC7A11, SLC7A5, SLPI, SNX3, SOX9, SPARC, SPATS2L,
SPEN, SPINT2, SPTAN1, SPTBN1, SRGN, SRP54, SRPRA, SRPRB, SSR4, ST6GALNAC5, STIP1, STK17B, STK26, SULF1, SYNCRIP, SYNE3, TACSTD2, TARS1, TCTN1, TENT5A, TES, TFPI, TGFBI, TGM2, THBS1,
THBS2, THBS4, TIMP3, TLE1, TMEM14A, TMEM47, TMEM97, TNFAIP1, TNFSF13, TNPO1, TPBG, TPD52L1, TPD52L2, TPM4, TRAM1, TSC22D1, TSC22D3, TSPAN13, TSPAN3, TUBB6, TUFT1, UAP1, UBE2B, UCHL1, UFL1,
UGDH, UGT2B28, UPK1B, WARS1, WIPI1, WSB1, XBP1, XPOT, YARS1, YWHAE

Decreased expression (256):
SPRY4, DEGS1, SMAD1, BEX3, CRYBG1, POLR2L, ZNF512B, PALMD, CD1E, FCGBP, CNN3, CD1A, WASF1, B4GALT6, CDKN2C, RPL37A, GAS6, HOXA10, IGF1R, EDNRA, PDE9A, EXOSC4, RPS4Y1, COL3A1, CDC45,
FBLN1, POLD1, GSTT1, C14orf132, GOLGA8A, RPS6KA1, ZFP36L2, TKT, MEF2C, CENPU, G0S2, SALL2, PTGS1, CXCL1, FABP4, CPA3, CADM1, GINS1, CRABP1, NID1, RRM2, BTBD3, RCAN1, PDCD4, TKTL1,
MOAP1, FEN1, COL4A3, NXN, KLK8, DKK1, CDH1, FGFR3, GCH1, CDH11, IL13RA2, OXTR, SRSF6, PTGDS, CYP26B1, MYC, DUT, CEACAM1, CDCP1, ALOX5, CD47, TFAP2B, NRN1, PLA1A, MAB21L2,
FXYD3, INSM1, FOXG1, IMPA2, RFC3, HHEX, CCDC85B, CORO1A, NOP56, SFRP1, SOX4, PLAGL1, DTL, RRM1, PLAU, JAG1, CCNE2, FAS, TNIP1, NUP62, VPS28, EBP, GBP1, ASRGL1, B3GNT1,
LTBP1, CRIP2, ABCA1, TCIM, PA2G4, PNMA2, CHST12, RFC2, FKBP5, CST6, KDM5D, NPY1R, BRCA1, PDGFA, SNX7, CXCL12, PLPP3, WNT5A, SMYD3, DACH1, SLURP1, GAL, CKB, CA12, FJX1,
PAK1IP1, FPGS, S100A8, GJA1, CCND1, CAV1, DLX2, STC1, PRKCD, LRRC17, LRIG1, GMNN, CD1B, SELENOP, TYROBP, RNASET2, DLAT, BIRC5, MCM3, SERPINF1, ANGPT2, TUBB2B, CD36, DHCR24, EFNA1,
RRS1, CPT1A, GRWD1, KRT1, SORL1, OIP5, IFITM1, FAM30A, DMD, MCM4, CD44, MCM5, TLCD3A, NR2F2, SLC24A3, SPDEF, MECOM, HAT1, GPRC5B, MCM2, RFC5, COL1A2, TFF3, APOD, MCM6,
KAZN, TARP, DDX3Y, F2RL1, ACTG2, TMEM158, LEPR, MAN1A1, CBR3, CDC7, CAV2, PRRX1, DHRS11, RPA2, PNP, EIF1AY, SOX11, TMEM177, PRR7, CHEK1, BAD, TNFRSF10B, PDGFRA, EGR3, EIF4A1,
CLEC11A, DIPK1A, EREG, KLK2, TMT1A, SOD2, PTCH1, PCNA, TLR4, FABP7, NFKBIA, SCO2, LOC100505650, NCAPD3, CHST2, RAD51AP1, STAB1, VTCN1, MSH6, PCSK1, SPON1, TXNDC9, CDC25A, DPH2, HLTF,
FST, TSPAN4, F12, IL13RA1, FRZB, HOXC6, CDK14, SCGB2A1, MYBL1, F13A1, LIG1, CYP27B1, DUSP1, RAMP1, POLE2, SPARCL1, PRDX2, HES1, NASP, ITGA4, ZW10, GPM6A, WT1, YBX3, NQO2,
GMDS, PCDH7, ADGRF5, RNF144A, PPIF, NUP85
